GSE135350 2 V 4 DEXAMETHASONE HUMAN
Homo sapiens, Enrichr library RummaGEO DrugPerturbations 2025

Study: GSE135350
Set type: genes differentially expressed after treatment with a drug or compound
Resource: https://rummageo.com/

Up-regulated or higher (1006):
AASS, ABCB4, ABCE1, ABRAXAS1, ACSL5, ACTG1, ADAMTS10, ADAMTS18, ADD2, ADGRA3, AFDN, AFF2, AGAP1, AGO2, AGPAT3, AGPAT4, AK1, AK4, AKAP12, AKAP7, AKAP9, AKR1B1, ALDH1A1, ALKAL2, AMMECR1,
AMOT, AMOTL1, ANKRD33B, ANKRD36B, ANKS1B, ANKS6, ANXA2, AP1S2, APBB1IP, APBB2, APOBEC3C, AREG, ARFGEF1, ARGLU1, ARHGAP10, ARHGAP21, ARHGAP42, ARHGEF12, ARID2, ARID5B, ARK2C, ARL10, ARL11, ARL6IP1, ARMC1,
ARRDC3, ARTN, ASAP1, ASAP2, ASPH, ATF5, ATM, ATP10D, ATP2B4, ATP5MC1, ATP5MC2, ATP5MK, ATP8A1, ATXN2, AUTS2, B2M, B3GNT2, B3GNT5, B4GALT2, BACH2, BAHCC1, BAMBI, BATF3, BCAT1, BCL11A,
BCL2, BHMT2, BIN1, BLK, BLNK, BMPR2, BNC2, BTBD3, BTBD7, BTG1, BTNL9, BUB3, BZW2, C14orf132, C17orf113, C19orf18, C1orf54, C3orf49, C3orf52, CACNA2D4, CACYBP, CALD1, CAMK1D, CAMK2D, CAMLG,
CAMSAP2, CARD8, CASP1, CASP4, CCDC14, CCDC149, CCDC183, CCDC50, CCDC69, CCN2, CCNI, CD19, CD22, CD24, CD38, CD52, CD53, CD58, CD63, CD74, CD79A, CD79B, CD81, CD9, CD96,
CDC42BPB, CDC42EP3, CDH2, CDK14, CDK4, CDPF1, CECR2, CELF2, CENATAC, CENPF, CENPV, CEP128, CEP170, CFH, CHD3, CHD7, CHPT1, CHRFAM7A, CHST12, CHST15, CIMIP2A, CKAP4, CLEC11A, CLEC14A, CLEC2D,
CLSTN1, CMBL, CMTM7, CMTM8, CNFN, CNIH4, CNKSR3, COCH, COL27A1, COL4A1, COL5A1, COMMD3-BMI1, CORO6, COX19, CPED1, CPNE2, CPNE3, CPNE7, CPXM1, CREB5, CRIM1, CRMP1, CRTAP, CSKMT, CSNK1E,
CSPP1, CSTF3, CTBP2, CTIF, CTNNA1, CTNND1, CTSC, CUX1, CYP51A1, CYRIA, DALRD3, DAND5, DCLK2, DDN, DDX3Y, DECR1, DEF8, DESI2, DGKD, DGKH, DIAPH1, DIAPH2, DIP2C, DIPK1B, DMD,
DNAAF3, DNAAF9, DNAI7, DNAJC15, DNLZ, DNPEP, DNTT, DOCK1, DOCK10, DOCK11, DOCK7, DPCD, DRAXIN, DRC11, DRC8, DSTN, DTX3L, DUSP4, DUSP6, DYRK3, EBF1, EBF3, ECI1, ECM1, EDEM1,
EEF1A1, EEF1D, EFNB2, EHBP1L1, EIF1AY, EIF2A, EIF3E, EIF4B, ELFN1, ELOVL2, ELOVL6, EMC2, ENAH, ENAM, ENDOD1, ENG, ENTPD1, ENY2, EPAS1, EPB41L2, EPHA3, EPHB4, ERC2, ERG, ERGIC1,
ERMP1, ERO1B, ETFA, ETS2, ETV5, ETV6, EVC2, EXOSC2, EXTL3, EYA4, F2R, FA2H, FABP5, FAIM, FAM107B, FAM111B, FAM135A, FAM162A, FAM171A1, FAM20C, FAM217B, FAM221B, FAM241A, FAM43A, FAM81A,
FANCL, FARP1, FBLN1, FBRSL1, FBXO11, FBXW7, FCMR, FERMT1, FGF9, FGFR1, FGFR2, FJX1, FKBP11, FLII, FLOT1, FLT1, FLT3, FMNL2, FOSL2, FOXA2, FOXL2, FOXO1, FOXP1, FST, FXR1,
FXYD5, FZD2, FZD9, GALNT1, GALNT14, GALNT2, GALNT8, GARIN6, GAS7, GATAD1, GBP1, GCNT1, GCSAM, GDF11, GGA2, GGH, GJA1, GLDC, GLIS3, GLP1R, GLT1D1, GMFG, GNG7, GOLM1, GPCPD1,
GPD2, GPM6B, GPR161, GPR176, GPR180, GPR65, GPRIN3, GPT2, GPX1, GPX7, GRB10, GSDME, GSTM4, GTF2IRD1, GZMA, H2AC11, H3-3B, HACD1, HDAC2, HDAC5, HDAC9, HDGF, HEATR5A, HERC5, HERPUD1,
HES7, HEY2, HLA-A, HLA-B, HLA-DPA1, HLA-DRA, HLA-DRB1, HLA-DRB3, HLA-E, HMGN2, HMHB1, HMX2, HNRNPA1, HNRNPDL, HNRNPU, HPS4, HRH2, HSP90B1, HSPB1, HUNK, IARS1, ICOSLG, ID3, ID4, IDI1,
IFIT5, IFITM2, IFITM3, IFNLR1, IFT57, IGFBP7, IGLL1, IGLL5, IL12RB2, IL7R, IMPACT, IMPDH2, INF2, INPP4B, INSR, IPO9, IQGAP1, IQGAP2, IQGAP3, IRAG2, IRF2, IRF2BP2, IRF4, IRX2, ITGA5,
ITGA8, ITSN1, JARID2, JCHAIN, JUP, KALRN, KANK1, KAZN, KBTBD11, KBTBD13, KCNA3, KCNJ12, KCNK12, KCNK9, KCNMA1, KCNMB1, KCNQ5, KCTD15, KCTD3, KDM5B, KDM5D, KIAA0040, KIAA1549, KIF16B, KTN1,
LAMC1, LAMP5, LAPTM4B, LAPTM5, LARGE1, LCN6, LDB2, LDHA, LDHB, LDLRAD2, LDLRAD3, LDLRAP1, LENG9, LGALS1, LGALS3BP, LINC02798, LMO2, LMO4, LONRF1, LONRF3, LPGAT1, LRP3, LRRC14B, LRRC75A, LRRFIP1,
LRRTM2, LTBP1, LY6E, LY75-CD302, LY9, LYN, LYPLA1, LZTS2, MACROD2, MAML2, MAML3, MAP1B, MAP2K6, MAP3K1, MAP3K5, MAPK12, MAPK13, MAPKAPK2, MARCKS, MDK, MDM2, MDM4, MEF2C, MEF2D, MEGF11,
METRNL, METTL8, MEX3A, MFHAS1, MGST3, MID1IP1, MMP11, MMP12, MPG, MPP3, MPP7, MPPED2, MPST, MPZL1, MRE11, MRPL13, MS4A1, MSANTD3-TMEFF1, MSH2, MSH6, MSX1, MT1F, MT1G, MT1X, MT2A,
MTCL1, MTDH, MTMR12, MUC20, MUSK, MYADM, MYB, MYC, MYL12A, MYL6B, MYLK, MYO18A, MYO1B, MYO5C, MYRIP, MZB1, NAALADL2, NACA, NADK2, NALF1, NAP1L1, NAV1, NAV2, NCF4, NCKAP5,
NCOA2, NCS1, NDRG4, NECAB1, NEK6, NELL1, NETO2, NFATC2, NFIX, NFKB1, NGLY1, NHERF2, NHSL1, NIBAN3, NID2, NIN, NIT2, NKAIN3, NLGN4Y, NLRC5, NME1, NME2, NME4, NMNAT3, NOL11,
NOL4, NPHP3, NREP, NRG3, NRIP1, NRP2, NT5DC2, NT5E, NUCKS1, OAF, OPALIN, ORAI2, OSBPL10, OSBPL1A, OTUD4, P2RX5, PABPC1, PAQR6, PARP1, PARP14, PARP9, PAWR, PAX5, PBX1, PCDH18,
PCDH9, PCDHGA8, PDE1C, PDE7A, PDGFRL, PDIA6, PDLIM1, PDS5B, PEBP1, PFKM, PGCKA1, PGGHG, PHACTR1, PHACTR3, PHF11, PHLDB2, PHLPP1, PIGU, PIK3AP1, PIP5K1B, PITPNC1, PKIA, PLCB1, PLCB4, PLS3,
PLXNA3, PLXNB1, PLXNB2, PM20D1, POGK, POGLUT2, POLR2J3, PPFIBP1, PPFIBP2, PPHLN1, PPP1R14B, PPP1R18, PPP2R3B, PPP3CC, PRAG1, PRDM8, PRDX1, PRDX4, PRDX5, PRG2, PRKCD, PRKCE, PRKCH, PRKD2, PROCA1,
PROSER2, PRR32, PRR5L, PRRC2C, PRTFDC1, PRTG, PRXL2A, PSD3, PSMB8, PSMB9, PSME1, PTGFRN, PTGR3, PTK2, PTP4A3, PTPN18, PTPRF, PTPRM, PUM3, PXDN, PXK, PXMP2, PYCARD, PYCR3, PYDC1,
RAB13, RAB20, RAB34, RAB3GAP2, RABGAP1L, RADIL, RAI14, RAP1GAP2, RAP2A, RARB, RASAL2, RASEF, RBIS, RBM19, RBM5, RBPJ, RCN1, RCSD1, RDX, RFLNB, RFX3, RGMB, RGS10, RGS16, RHOBTB3,
RHPN1, RIBC2, RIC3, RIMKLB, RIPK2, RND3, RNF24, RNPC3, ROBO1, ROCK2, RORA, RORB, RPL10A, RPL12, RPL13A, RPL14, RPL15, RPL17-C18orf32, RPL18A, RPL21, RPL22, RPL22L1, RPL23, RPL23A, RPL27,
RPL27A, RPL29, RPL3, RPL30, RPL32, RPL34, RPL35, RPL35A, RPL36A, RPL37, RPL37A, RPL38, RPL39, RPL41, RPL5, RPL6, RPL7, RPL7A, RPL8, RPL9, RPLP0, RPLP1, RPLP2, RPS11, RPS13,
RPS14, RPS15A, RPS18, RPS19, RPS2, RPS20, RPS21, RPS24, RPS26, RPS27L, RPS28, RPS29, RPS3, RPS3A, RPS4X, RPS4Y1, RPS6, RPS8, RPS9, RPSA, RPSA2, RSL24D1, RTKN, RUNX1, S1PR4,
SAMD9L, SAMHD1, SAPCD2, SCARB1, SCARB2, SCCPDH, SCD, SCG2, SDK1, SEC14L3, SEL1L3, SEMA3A, SEMA6C, SEMA6D, SEPTIN11, SERINC5, SESN3, SFT2D2, SH2D4B, SH3BP4, SH3PXD2A, SH3PXD2B, SHANK1, SHROOM3, SIRAL2,
SLAMF1, SLC15A3, SLC16A1, SLC17A9, SLC1A3, SLC22A16, SLC25A21, SLC25A24, SLC25A37, SLC25A4, SLC25A6, SLC27A2, SLC29A2, SLC2A4RG, SLC2A8, SLC35E3, SLC38A1, SLC38A5, SLC43A1, SLC44A1, SLC44A3, SLC4A7, SLC7A2, SLC7A8, SLCO5A1,
SLIT2, SMAD1, SMAD3, SMAD5, SMARCA2, SMARCA5, SMC1B, SMIM44, SMURF1, SNRPE, SNTB1, SNX2, SNX22, SOCS2, SOCS6, SORBS1, SORBS2, SORBS3, SORL1, SOX1, SOX11, SOX12, SPAG6, SPATS2L, SPNS1,
SPRED1, SPTBN2, SPTSSA, SRSF8, SSR3, ST8SIA4, ST8SIA5, STAB1, STAT6, STAU2, STC2, STIM2, STK38, STK39, STRBP, SVIP, SYCP2, SYCP2L, SYK, SYNE3, SYNPO2L, SYT1, TAF1D, TAFA1, TARBP1,
TASL, TBC1D16, TBC1D24, TBC1D4, TBCA, TBL1XR1, TCERG1L, TCF7L2, TCL1A, TENM4, TERT, TFCP2, TGFBR1, THEM6, THOC7, TIGD5, TIMP2, TIPE1, TLCD5, TLE4, TLN2, TM6SF1, TMC6, TMCO4, TMEM120B,
TMEM131L, TMEM183A, TMEM273, TMEM38A, TMEM54, TMEM64, TMPRSS4, TMSB10, TMX4, TNFAIP8, TNFRSF10A, TNFRSF13C, TOMM20, TOP1MT, TOP2B, TOR1AIP2, TOX2, TP53INP1, TPD52, TPM4, TPP2, TPT1, TRAF3IP2, TRAF5, TRAK1,
TRHDE, TRHR, TRIM13, TRIM44, TRIM56, TRIM6-TRIM34, TRIO, TRIP6, TRPC4, TRPM2, TSPAN14, TSPO, TSTD1, TTC3, TTPA, TUB, TUG1, TUNAR, TUSC1, TXN2, TXNIP, UBASH3B, UBE2J1, UCHL1, UGT3A2,
UGT8, UNC5B, UNC5D, UNC93B1, UQCRB, USP43, USP46, USP9Y, UTRN, UTY, VAT1L, VAV3, VCL, VEGFB, VIM, VLDLR, VPREB1, VPREB3, VPS54, VRK2, VSIG10, VSIG2, VSTM4, VWA1, VWC2,
WNT16, WWC3, XBP1, XPO1, XYLT1, YES1, YIPF2, YPEL2, ZBED1, ZBTB10, ZC3H12C, ZCCHC14, ZCCHC7, ZEB2, ZFHX3, ZFP28, ZFP3, ZFP36L1, ZFR, ZFTRAF1, ZFY, ZMIZ1, ZNF117, ZNF124, ZNF135,
ZNF148, ZNF234, ZNF385D, ZNF395, ZNF43, ZNF462, ZNF470, ZNF470-DT, ZNF516, ZNF532, ZNF555, ZNF559-ZNF177, ZNF577, ZNF608, ZNF618, ZNF626, ZNF649, ZNF677, ZNF69, ZNF695, ZNF70, ZNF704, ZNF718, ZNF730, ZNF738,
ZNF827, ZNF829, ZNF844, ZNF891, ZRANB2, ZSWIM6

Down-regulated or lower (1004):
RMND5B, PPP4R2, CNN3, CD7, JUN, TDRKH, HIKESHI, DNAJA2, MKRN3, LRPAP1, CNOT6, PSIP1, ENPP4, TRAPPC3, HOXB4, NUDT21, MLH3, AIF1, TLK1, CDV3, FHIT, CLSPN, SOBP, CCNI, ITK,
AP3D1, CR2, ZDHHC21, USP44, SASS6, RANBP2, HOXB7, SIKE1, GON4L, GLRB, SLTM, CPA4, CSTF2, ERICH2, LANCL2, RPA3, MEIS1, NUDT5, UBE2D2, TFDP2, PPP2R5C, PDPK1, MTF2, IFT56, SNF8,
STARD7, YWHAB, EIF6, NDUFA6, PLAGL1, NRN1, TTC14, YBX3, USP11, LCT, GXYLT2, DYRK4, LSM4, RGPD3, CDC7, CCDC144A, GNB1, CHCHD7, STAG3, ATP5IF1, EPHB6, KCNN4, MTCL3, RESF1, COA1,
PTMS, HNRNPA2B1, CYP2U1, LDLRAD4, SDAD1, TPM1, UQCR11, ZNF423, COPS3, CDC5L, TRMT112, ITFG1, ZEB1, LMAN1, TET1, ITPRID2, RFESD, IGF2BP2, SRP72, PDXDC1, FGR, SRF, ANKRD31, MAPK6, CHCHD3,
SSBP3, DDX24, ZDHHC4, LAMP2, HENMT1, WNK1, LRTOMT, LIN28B, DYNLT3, AP1B1, SZRD1, MLLT3, EVI5, NDFIP2, NOL7, NEDD1, NCKAP1, SMCR8, SEMA7A, RTF1, FAF1, GIMAP7, MAPDA, INPP4A, ABT1,
PTGER4, KIF21A, MYEF2, CLPTM1L, MRFAP1L1, FOCAD, TRIB3, OAZ1, PLEKHG4, CDK11B, CEP41, JPT1, PCGF5, EIF5A2, LRRC59, SESTD1, SHROOM2, TSPYL4, CKAP2L, TNIK, UNC50, ITPR2, SULT1A1, GSK3B, RTF2,
IWS1, CIRSR, DICER1, YTHDC1, PI4K2A, MTX3, AFF3, SLBP, EIF3K, ISCU, C1orf53, MFAP1, SLC46A3, RNF181, ANKFN1, SYNC, CIRBP, TEX9, MNAT1, CDT1, VOPP1, NDUFS6, FAF2, UPF1, XRCC6,
RORA, MTMR6, ATP1B3, SFTPA2, DNAJC2, TARP, BMS1, MAPRE1, NOM1, RYK, RRM2, E2F2, FANCD2, SEC11A, WIPF2, UBE2V1, AHDC1, RBMX2, SETD3, VCF1, LOC102724023, PSMF1, CYCS, GRPEL1, MBD4,
RBM28, TAF11, PSMB6, PPIG, ABHD10, MEA1, AGAP9, NEK1, MTA2, CCR9, RRM1, OSBPL8, PRL, TFRC, ESF1, SNRPD2, RBBP7, PDS5A, FKBP4, PGPEP1, GAD1, BAZ2A, MED4, ARMC12, SP2,
CAPZA1, SYNE2, PTP4A2, DNMT1, VANGL1, CYTIP, SNRNP48, AQP3, DNAJB11, GPATCH8, ZNF518A, VRK1, ARL13B, PRPF38A, PRPF40A, CAB39L, IKZF1, CDKN2C, KGD4, MGAT4A, EFR3A, STK38L, KIF7, CIB2, PMEPA1,
LYAR, PRKAA2, CANX, NDFIP1, IKZF2, ADAM10, PHIP, PDE3B, OCIAD1, RRP7A, PHYKPL, HTATIP2, FTH1, GTF2H2, ZFP36L2, RNASEH2B, GLIPR2, LUC7L2, BEX4, PDCD7, ENO2, RSPH9, AGO1, RALGAPA1, NSFL1C,
LZTFL1, UBE2G2, GRAP2, UBN1, CD8A, PPP4R3B, ANKRD49, ZNRF1, LAMP1, ATP6V1E1, OR10R2, ANXA5, PRKAA1, GOLGA8A, N4BP2, CENPW, SLC4A4, SNRPD3, SMC1A, SLC7A1, ATPAF1, NLGN4X, POLD2, GPATCH11, RHOQ,
TRPS1, MNX1, DPY19L2, ZAP70, GUCY1A2, DENND1B, ECHDC1, ATP5MG, MRPL51, LETM1, B3GAT1, PLPP3, VAPA, CDC25B, HES5, CARMIL1, TRAT1, DDX3X, KIF5C, SMIM7, NKD2, CNTD1, DCTN5, CCZ1B, AGBL1,
CBX5, EEF1AKMT1, CBR4, PLEKHF1, CETN3, SUPT16H, PEX5L, PDGFRB, C2CD4B, FYB1, THEMIS, TET2, PDLIM5, NCAPD3, UBE2H, PLEKHG1, UBXN1, NLGN1, TBCD, DNAJC8, ATP6V0E1, NBPF3, NCOA1, SH3GL3, NDUFA10,
ARG2, BCL11B, PSMB1, TLE3, SPSB1, GABARAPL1, KLF13, KLF7, APBA2, ITGA4, DYNLL2, TMEM161B, MRS2, MXD1, ZC3H13, QDPR, DRG2, SYAP1, CD1E, DCAF8, PARVG, CPVL, MNS1, TRIP12, TAF3,
MAP9, BOLA2-SMG1P6, MDH2, ANP32E, MRPL40, MAP4K4, TMED9, HSPA4, BAIAP2, USP37, VCAN, KMT2C, AKIRIN1, LEF1, GATA3, PPA2, PGK1, RAB3IP, SNRNP27, PSMD1, PGP, PBX4, ADAMTS17, CHRNA3, URI1,
SLC30A9, SLCO1B1, GOLGA8B, HSP90AB1, CFTR, ATG13, DDA1, RARS1, CCDC112, BRD7, TATDN1, ATP5ME, MKI67, CD3D, CHUK, PPP4C, TSLIG1, USP49, SP5, TFDP1, WDR43, ATG4A, IDH3B, CNOT11, RUBCNL,
PCMTD2, BZW1, CBL, SOX4, PTPRK, UBE2K, LGR4, NCAPG2, CEBPZ, TBL1X, EME1, ALG9, MRPS18B, PIK3R1, SRP14, CCNA2, TUBB, PRPF6, PBDC1, ZNF280D, IPCEF1, IGSF9B, SLIT3, HMGA2, ERG28,
USP1, RNF126, CDCA8, FAM161A, HDLBP, PPP1CB, VPS72, DEGS2, DAAM1, CHD4, NECTIN3, FOXN3, HSPA4L, SEPTIN8, MCM5, RAD51, CHCHD5, ACAD8, CD55, IRF8, KIF3A, SKIC2, CALM3, TSGA10, EPB41L4B,
NELFE, MSL3B, CEP295, CDK6, RALY, LMAN2, SNRNP25, GSPT1, ADA, FAM120AOS, HSP90AA1, CD1D, H2AZ2, USP7, PURA, CCNB1, SEC16A, TCEAL4, VBP1, BEX2, SH3TC1, IFI16, FZD7, ELOB, SEPSECS,
TEAD1, ENO1, FNBP1L, DCAF5, TMEM106B, POLR1A, PRMT7, EPHB1, SLC25A2, MMP1, NT5DC1, RMND5A, MRPL20, SRRM1, ANTXR1, AURKAIP1, JAML, PSMB2, C4orf33, CORIN, RNASEH1, FTL, EIF5, DDX56, ARPP21,
ANKEF1, PCOLCE2, TYMS, TRO, ACTR1A, GSE1, COPS8, PAFAH1B1, ILDR2, RBM8A, PALLD, APH1B, PET100, HMCN1, BAIAP3, SFXN4, PIP4K2A, BEX3, NCAPG, HNRNPAB, PLPP6, DAZAP1, CWC15, ILF2, CHN1,
STAG2, RORC, PPP1R9B, ADD1, COX11, PLCL1, YLPM1, TAC4, NRARP, SGMS2, DNTTIP2, MCM3, CHMP1A, AAGAB, CLIP4, GIMAP1, UBE2A, FXYD2, ANKRD11, SLC29A1, GADD45GIP1, DDX46, DYNC2I1, NMT1, NEMP2,
UQCC2, PTPN7, TMEM79, NAPG, LYST, GHITM, SAP18, RAC2, MAP10, U2SURP, HMGN5, POMK, EIF5B, TMEM158, NSA2, BAZ1A, AP5Z1, SPC25, IRX3, PHKA1, JAK1, EFCAB14, SLC40A1, SF3A3, SNRPC,
ANKRD18A, ISY1-RAB43, PRELID1, RWDD1, CA8, CCDC91, TOX, DDX18, PRKAR2B, TERF2IP, GLCCI1, BOLA2B, CSNK2A2, GOT2, DAB2, SCLT1, CEP85L, NF1, RTN3, BLOC1S2, DOCK2, ITM2C, AFG2A, CLCN3, THOC2,
CD247, NOTCH1, FRG1, TRMT6, NDUFB8, STAMBP, PIP4K2C, TRMT10A, RBM23, RAD50, ING3, NAPEPLD, CAMK4, CXCR4, HDAC4, USP21, TLCD4, FANCI, NR2F1, UBE2S, OCIAD2, HEATR6, MRPL11, CENPN, GTF2H5,
ABLIM2, STRA6, DEPDC1, HNRNPUL2, AXIN2, ODF2L, C9orf78, RWDD4, HS6ST1, TSPAN7, MAST4, ZMAT2, YWHAZ, JTB, BOLL, QTGAL, ENOSF1, CEP70, CHST2, ARL6, MZT1, SDHC, NSD2, IDH3A, ZKSCAN5,
FKBP5, RBMS1, DNAH9, CRABP1, PFKFB2, OBI1, KIAA0232, CD3E, SLC35A4, PSMD11, EIF1, CD8B, SEPTIN2, TMBIM6, NDUFS5, HGSNAT, CHMP2B, SCRN1, SREK1IP1, POU4F1, IRX5, GATAD2A, TCEAL9, EZH2, HAGH,
CD2AP, CXXC5, POLR2C, CYSTM1, POLR2F, PSME3IP1, CSNK2B, CORO1A, PSMC4, CXXC4, PAF1, FAM193A, EVL, SMPD3, PPM1G, PHKA2, NOLC1, SMC3, ZDHHC3, RAB5IF, SELPLG, CSNK1A1, FGFR1OP2, RAD21, ACTR3,
UBE2D3, KLHL4, EXOSC9, DEK, PPP6R3, KIAA0408, HEY1, MAP3K2, HOXB3, PSMB4, HYPK, CD1B, VPS26B, RPF1, STXBP5, APCDD1, PTCRA, ATAD2, PITX1, PGM2L1, GPATCH4, KCNQ2, MORF4L1, AK2, IGF2R,
MTCH2, NUF2, MRPS5, AMZ2, DCAF11, ILF3, TACC3, EPHX2, SLK, UBLCP1, HADHA, SREK1, SNRNP200, REXO5, CD1C, ATL3, MCM6, CHI3L2, POLR2J, CSDE1, PPIL4, TRIM9, PTPRC, CD300A, TRIM14,
HIVEP3, TRMT10B, RNF103-CHMP3, TXNL4A, BOD1L1, PAX9, YWHAQ, PCMT1, EGLN3, LARP7, SCAMP2, SYCP2, POLR2E, LRRC47, NPM1, YKT6, COMMD1, MSRB3, SRPK2, ANKHD1, BEND6, MINDY2, MMGT1, TRIM36, DDX27,
RUNX3, SALL3, TTK, NOP14, ID1, DTX1, NPIPB8, GPC1, FCF1, CYB5R3, PRPF18, C19orf53, SPDL1, TPX2, BAZ1B, DHFR, SAMD11, CCDC186, SKA2, SMIM15, ELF4, FGD3, BCHE, DDX52, TNRC6C,
MEIS2, ITM2A, UBC, ELOVL4, SLCO3A1, SBF1, UBE2E3, RNF149, SLA2, GOLGA4, DST, NOTCH3, ZMYM2, UBA52, ZNF512B, PIN4, EIF3G, DDX60L, MOCS1, NEIL3, MATR3, MAN1A2, MYO18B, SETBP1, POMP,
LNPK, BSCL2, SNAP29, MEST, ALYREF, CLEC1B, NUP50, SALL2, INPP5D, TAF7, CWF19L2, LTB, PPIE, HNRNPD, SNX10, GTF3C3, FAHD2A, NDUFS2, PRSS21, PYHIN1, GCH1, RTKN2, TASP1, NHP2, RAMAC,
RDH11, UBXN4, HSPA1L, SPAG16, SHQ1, EMC8, GMNN, GUCY1B1, STK16, OTUD7B, NDUFA13, CWC25, KMT2A, ANKRD12, PPP1R7, TACC1, YOD1, NFIA, STK17A, MTIF2, NDUFB2, TOP2A, HDAC1, TIRAP, SHMT1,
CTNNBL1, ASRGL1, NDUFAF5, CEP135, KPNB1, PSMA4, METAP1, WDR1, RANBP1, DNAJC6, RIOX2, APBB3, PSMC1, ZCCHC9, SH2D1A, DHCR24, CDC45, TCF7, ETS1, MOCS2, SSRP1, EIF3CL, NKAP, FBXO25, GGNBP2,
TTC1, NRAS, S100A6, SUPT4H1, SF3A1, RHBDD1, MIDN, GINS2, PSMC5, PSMD5, PTPN3, HMGN3, TRA2A, C1orf21, ERBIN, MED6, SLC19A1, AHI1, MED28, DNAJC5, ZNF83, TRAPPC5, ITM2B, CPA5, SON,
XRCC5, SLC6A15, ARID1A, UFD1, NGDN, ASAH2B, CENPU, S100A10, LRRC58, DKC1, WDR76, IFI27L2, SUSD4, BMP4, LRRC61, RIOK1, CD28, BCCIP, POTEF, CCDC47, SUPT6H, VIPR2, CCDC34, TOX4, HOXD13,
EIF3J, DTX3, CD82, EIF2S1, TSPAN5, CXADR, HSD17B8, CCNB2, TCOF1, NUDC, PPP1R1C, TM7SF3, CNTLN, CCNH, CBX3, KPNA2, FSTL1, CYB5B, AIG1, SHISA9, SFXN1, PPP2CA, CLMN, PRC1, NUCB2,
AGPS, GRSF1, CIB1, PRPF19
